BRD-K40175214_torin-1_BT20_3_h_1.11_um
Homo sapiens, Harmonizome dataset LINCS L1000 CMAP Signatures of Differentially Expressed Genes for Small Molecules

Set type: small molecule perturbation
Association: gene-small molecule associations by differential expression of gene following small molecule perturbation
Measurement: gene expression by L1000 assay

Increased expression (39):
SFRP1, KLF9, TIPARP, KRT18, IGFBP2, PROM1, HSP90B1, CBLB, PIK3IP1, PSD3, HBP1, DEPP1, KLHDC3, PNRC1, VEGFA, CCNG2, CITED2, SAT1, MXI1, SMYD2, GABARAPL1, GPX3, SOX4, CDKN1B, ERBB3,
TCF7L2, 1060P11.3, ARID5B, GRB7, INSR, CHIC2, DUSP6, MBNL2, VCAN, ZBTB18, SF3B1, IRS2, HMGB2, GADD45B

Decreased expression (15):
ALDH1A1, ALDH3A1, BASP1, CCND2, CDC25A, DACH1, GRIA2, HBEGF, HPGD, JCHAIN, LRP8, MUC5B, PTGDS, SEL1L3, SFN
